Gene list: BRD-K42191735_buparlisib_A375_24_h_1.11_um
Species: Homo sapiens
Database: Harmonizome dataset LINCS L1000 CMAP Signatures of Differentially Expressed Genes for Small Molecules
Set type: small molecule perturbation
Association: gene-small molecule associations by differential expression of gene following small molecule perturbation
Measurement: gene expression by L1000 assay

Increased expression (72):
1060P11.3, ABCA8, ABCC3, ADAMTS1, ADIPOQ, ADRB2, AHNAK2, ANPEP, AOX1, ASS1, ATF3, AZGP1, BAX, BTG2, CDKN1A, CES2, CHRDL1, COQ8A, CRYAB, CYBRD1, DDAH1, DDB2, DNAJB2, DYRK3, EIF5A,
FAS, FBN1, FDXR, FOLR1, GADD45A, GAS6, GDF15, H1-2, H2AC6, H2BC12, H2BC12L, H2BC4, H2BC5, H2BC6, H2BC7, H3C10, HBEGF, IGF1R, IRS2, LGALS4, LPL, MAFF, MICAL2, MYC, NOTCH1,
PLA2G2A, PLCB4, PLXNB2, PNMA8A, POLR1D, POSTN, PROM1, PTX3, RB1CC1, REG1A, RIOK3, RND3, RPS27L, SESN1, SOX9, TNFRSF10B, TOB1, TPM1, UFM1, VNN1, ZMAT3, ZNF83

Decreased expression (35):
ALDOC, AQP3, ARHGDIB, ASCL1, BNIP3, CDK1, CRABP2, DCPH1, EIF2AK3, HBB, IL1R1, KRT5, LAPTM4B, LRRC17, MGP, MLLT11, NRGN, NUSAP1, PCP4, PGM1, PLAT, PRKD3, RBP1, RRM2, S100A7,
SFTPA2, SFTPB, SQOR, TACSTD2, TMEM45A, TOP2A, TSPAN13, TXNDC9, UBE2C, UCP2
